Organism: Homo sapiens
Source: Harmonizome dataset LINCS L1000 CMAP Chemical Perturbation Consensus Signatures
Set type: small molecule perturbation
Association: gene-small molecule associations by differential expression of gene following small molecule perturbation
Measurement: gene expression by L1000 assay

Increased expression (178):
S100PBP, GSPT2, BTN3A2, ALOX5AP, SATB1, SALL1, SYNE1, NFS1, TNFAIP8, GLRB, KIF2A, MAGED1, GOLGA8A, EGLN1, CDK13, HERC1, SLC16A4, ARHGEF7, ZFYVE26, PIK3C3, MFHAS1, SSH1, UPF3A, WDR44, CELF2,
BLTP1, PHIP, ATG14, ATXN7, MAGI2, ADGRL2, PIK3CG, HECTD4, PHF3, FBXO34, MYO9A, RBPJ, TTC28, SLC25A36, MSANTD2, FASLG, WDR59, LRP8, SPATA2, OFD1, ITK, PTPRC, BTN3A1, APPL1, IL18RAP,
ZNF257, USP24, TARP, MYLIP, CENPC, KIF4A, FBXO5, TRIM24, LONP2, FAM184A, MAN2A2, RNF4, RERGL, SEC31B, MAP3K4, NEO1, WDR19, XCL1, GSAP, GALK2, HGSNAT, PTPRD, HAUS3, SNX1, ZNF254,
TRIM44, PRPSAP2, LDHB, BTN3A3, BPTF, ALG6, GALC, TAF4, RNF144A, RNF111, RIN2, NDRG3, PTPN4, PAXBP1, NR3C2, NCOA6, CDK19, TPCN1, GOLGA8H, ZMIZ1, RERE, NID2, PLCH1, STK26, BBS9,
CREB5, ZEB2, BTN2A2, SYNRG, CEP43, PIKFYVE, DCAF13, SATB2, THUMPD1, ZNF45, WWOX, CTSK, RAPGEF2, MMP8, MAP2K4, AURKA, MTM1, YES1, ERCC5, ZWINT, ARID4A, VCL, GIMAP4, ZNF318, QTMAN,
ROR1, EVC, JADE1, AUTS2, ITGA4, INPP4A, RPA1, WDFY3, FAM193A, RASA2, C2orf68, EXOC7, DYRK2, FOXO3, ZFC3H1, DBF4, EXTL2, TFEC, PTTG1, STIL, LY75, APBA2, PTPN22, POLD3, RP2,
ERCC6L, KMT5B, TRAF6, SEMA5A, DROSHA, ITGAM, CNOT1, CASP9, MNDA, SRPK1, BCL2L14, RBL2, ARHGEF12, STAU1, CENPI, USP9X, RALGAPA1, SCN3A, SLTM, ZCCHC8, PAPPA2, MAP3K8, BTN2A1, TENT4A, M6PR,
IPCEF1, NUP205, SAXO6

Decreased expression (450):
TOLLIP CTSD BCAS4 RAC3 TPRA1 PEX16 RAB40C PLEKHH3 PDAP1 ABCD1 MPDU1 PMVK UBE2M TOM1L2 SYMPK CREB3 GRK2 GAS8-AS1 IL17RC DNAJB5 PFKFB1 TBX1 TNFRSF4 ANGPTL8 ISOC2
PPP4C ADAM15 EPPK1 ARFRP1 PPIL6 DOC2B ARF5 TMEM259 BAK1 ZDHHC24 RRP7A ALX4 PML NCS1 TEF AAMP MYCNOS GBX2 CACNA1E CBX2 TMED9 MRPL12 PPP5C PYY2 DDX51
ABCB8 EEF1A2 EDC3 ZNF428 ZNF79 SAMD4B MARK2 GFER SH3GLB2 ERF ZNF343 PLA2G2F PTMS MXD4 POLR2E SIGMAR1 KLK15 MAPRE3 THBS1 RNF25 C8G EDN2 ATF6B TRPV4 PRDM12
DDA1 NEUROG2 MRPS18A TRAF4 BET1L GAMT FGF22 CCDC85B HRAS EFNA2 EIF5A PROC ARTN BCL7C BAX MTSS2 MBL1P CCL1 AANAT TRABD FASN OBSCN DGKQ ZFTRAF1 FADS3
SIGLEC9 SNN TAOK2 PRMT1 CDK9 CASZ1 ANTKMT PCSK6 KLHDC3 VAV2 ERI3 H1-1 HIRIP3 MLLT1 SLC6A7 ARHGDIA WDR62 TACR3 TREX2 BFSP1 MTA2 EMD LLGL1 MBD3 NPM3
DNASE1L2 NRBP1 NPPC FDXR CACNA1F TM4SF5 HSPB7 TMEM160 PSPN BSG MGMT FBXL6 H2AC13 ZSCAN2 TP73 MAP3K10 MDFI PRPF31 OR10C1 HTR3B PFDN6 PRKACA RCC1 DNAJC7 CBARP
NFKBIB GNRH2 PKMYT1 MRPS12 ENG RPS6KB2 GFRA2 PLD2 EHMT1 LRRC3 SIT1 SNCB PHKG1 BMP10 GTF2H4 R3HDM4 PGPEP1 PPP1R37 RRP9 ILK AGPAT2 PPP6R2 RHOD ZBTB7B TFF2
ZFPL1 RFX2 NOL12 SLC26A1 PIDD1 FLNA GET1 ZNRF4 PDGFB FKBP8 GPR68 IL36RN CRYBA4 DISC1 SOX21 POLD1 PEX2 MRPL41 FPGS PRR4 ADISSP CNBP GFUS AGXT IGFLR1
BAIAP2 RAB11B STK16 TLX3 AP1S1 PYCR3 NSMF CLDN9 SH3BP2 ST8SIA2 EXOSC5 PGAP6 EEF1AKMT2 SMARCB1 CBX8 CEND1 HSPB6 TYMP DYRK1B CNOT3 PRRG2 IDUA SSTR1 ATAD3A MYH13
ZNRD2 ZC3H3 BLTP2 TWF2 GCGR ECH1 ABO GALK1 NDOR1 FZR1 RARG PSD4 TKFC NEUROG3 GPS1 DPM2 H2AC14 CYP2D7 GANAB ABCF2 ARHGDIG PRDM8 MLN LBX1 POU4F3
PYY LAMTOR2 ILKAP KDELR1 GJA3 ST6GALNAC4 SPMAP2 LMF2 HTR1A DOT1L PITX3 APH1A MGAT4B ZBTB32 SBNO2 ALPP GLRA2 CLDN11 U2AF1 GADD45G THRAP3 PPDPF BARX2 HEYL FRMPD1
PEA15 TCP11L1 CDT1 PSMC3 FAM215A COX6A2 TAF6L NOP14-AS1 CNTFR TOP6BL SNX17 LRP3 ABHD8 TGFB1 SDF4 NINJ1 STMN3 TESK1 GMPPA NPAS1 CRIP2 PACS1 IL36R CLDN18 NCLN
NMUR1 NOS3 RXFP3 FGF18 PODXL2 SHC1 GNB2 NAA10 DNAH17 SLC22A7 CTNNB1 PSMD8 WDR46 TRIM25 ZNF219 DDT PRKCE CCDC134 MAPK11 NCAPH2 CA5BP1 SURF2 RGR PLEKHO1 PTK7
NTN1 FGF21 PLEKHJ1 CHPF AP4M1 ATP6V0B ASGR2 GNAI2 RNPEPL1 SHH AP5Z1 FBXL8 L1CAM SGCA OGDH SUPT6H PDLIM7 GPAA1 GPC1 SLC2A4RG LENEP ADAM11 P2RX3 INO80B TULP1
PCYT2 CHPF2 SCARB1 ACVRL1 SLC6A9 E2F1 GSTM1 CALM3 PRPF19 CDC37 PRRG3 FSTL3 KMT5A GHRH CDKN1A NUAK1 PAGE1 TAF1C POMC FZD9 GHSR STX10 NBEAL2 CALCRL NUTF2
SPIDR SLC35F6 GALR2 IGF2-AS THRB COQ8B CAPN10 CRYGC CCDC40 EDA2R CFHR5 HS6ST1 DOK3 DCAF15 FOXB1 XRCC3 WNT3 MAP4K2 TAGLN2 GPX1 SLC25A22 METRN MGAT1 GCNT4 PLPPR3
POU3F3 NT5C CACNB1 AVPR1A POPDC3 RAB5C WNT4 ALOXE3 HNRNPUL2 RAB30 CXCR5 THOC6 GKN1 CLPB OXT TH PNPO MRPL28 CBX4 MVK CACNA1S ID3 EPO FKBP5 UCN
PTPA CABP2 EPAS1 ACOT8 SH3TC1 SERPINE1 NAPA TP53AIP1 FBXO24 LMBR1L CDHR5 SLC1A7 POLR2J2 HDAC11 FZD8 SLC25A10 CDX4 RPS9 SSTR5 ABR TRMU LSM4 MECR SRY BCKDK

Set: BRD-K41876347
